Organism: Homo sapiens
Source: Enrichr library RummaGEO DrugPerturbations 2025
Set type: genes differentially expressed after treatment with a drug or compound
Resource: https://rummageo.com/

Up-regulated or higher (1745):
ABCC1, ABCC2, ABCC3, ABCC9, ABCD4, ABCF3, ABHD2, ABHD3, ABHD4, ABHD5, ABL2, ABR, ABRACL, ABRAXAS2, ACADVL, ACAN, ACD, ACIN1, ACOT13, ACSM2A, ACVR1, ACVR1C, ADAM12, ADAM17, ADAM33,
ADAMTS1, ADAMTS12, ADAMTS7, ADAMTSL1, ADD2, ADGRB1, ADGRL4, ADH5, ADPGK, ADRM1, ADTRP, AFDN, AFF1, AFTPH, AGPAT4, AGTPBP1, AGTR1, AGTRAP, AHRR, AIFM2, AJAP1, AK4, AK5, AK6, AKAP12,
AKIRIN1, AKR1B1, AKR1B10, AKR1C1, AKR1C2, AKR1C3, ALAS1, ALDH1A1, ALDH1A3, ALDH1B1, ALDH2, ALDH3A2, ALG1, ALG11, ALKBH6, ALS2, AMDHD2, ANGPTL2, ANGPTL4, ANKIB1, ANKRD10, ANKRD13C, ANKRD17, ANKRD28, ANKRD44,
ANKRD9, ANP32B, ANP32E, ANPEP, ANXA1, ANXA7, AP1AR, AP1G1, AP1S1, AP4B1, AP5M1, AP5Z1, APBA2, APBB1IP, APCDD1L, APEX1, APH1B, APLP2, APPL2, ARAP1, AREG, ARFGEF2, ARHGAP18, ARHGEF1, ARL4C,
ARL8B, ARMC9, ARPC1B, ARPC3, ARPC5, ARTN, ASAH1, ASAP2, ASB6, ASF1A, ASPH, ASXL2, ATAD3A, ATE1, ATF3, ATF6B, ATG14, ATG3, ATP10D, ATP13A1, ATP13A3, ATP1B1, ATP2B4, ATP6V1A, ATP6V1B2,
ATP6V1C1, ATP6V1E1, ATP6V1G1, ATP6V1H, ATP8B1, ATP8B2, ATXN1L, AVPI1, B3GNT9, B4GALNT1, BAALC, BABAM1, BAG2, BAG3, BAHD1, BASP1, BBIP1, BBS4, BCAR3, BCL11B, BEND6, BET1, BHMT2, BICC1, BIRC3,
BLOC1S2, BLOC1S6, BLVRB, BMAL2, BMERB1, BMP2, BMPER, BMPR1B, BNIP2, BNIP3, BNIP3L, BOD1, BORCS7, BRAF, BRD8, BRF2, BRIP1, BRIX1, BSCL2, BSDC1, BTN2A2, BTN3A3, BUB3, BYSL, BZW1,
C12orf43, C1GALT1, C1GALT1C1, C1orf52, C1orf54, C1QTNF1, C1R, C1RL, C1S, C21orf91, C2CD2, C5orf15, C5orf24, CA12, CA5B, CABLES1, CACYBP, CADPS2, CAMK2G, CAP1, CAPN2, CAPZA1, CARD6, CARS2, CASP2,
CASP4, CBR1, CBX6, CBX8, CCBE1, CCDC12, CCDC57, CCDC66, CCDC93, CCIN, CCL16, CCL2, CCL26, CCL3, CCN5, CCNC, CCND1, CCNK, CCT4, CCT5, CCT6A, CD109, CD164, CD276, CD300C,
CD44, CD46, CD55, CD68, CD9, CDADC1, CDC123, CDC40, CDC42EP3, CDC42EP4, CDC45, CDC50A, CDCP1, CDK12, CDK4, CDON, CDR2, CDYL, CDYL2, CEBPB, CEBPZ, CELF2, CENPX, CEP20, CEP43,
CEP97, CERK, CFAP119, CFAP54, CFAP58, CFAP69, CFAP73, CFLAR, CHIC1, CHMP1B, CHMP2B, CHPF2, CHSY1, CHSY3, CHURC1, CINP, CISD1, CITED2, CLASP2, CLCN3, CLCN7, CLDN12, CLDND1, CLEC1B, CLIC1,
CLIC4, CLIP2, CLMP, CLN5, CLTA, CLTC, CLU, CMKLR2, CMPK1, CMTM6, CNBP, CNKSR2, CNN2, CNOT1, CNPY4, CNST, CNTN3, COASY, COIL, COL8A1, COLEC12, COMMD8, COMP, COQ10B, COQ3,
COQ4, CORO1C, CORO2B, COX19, COXFA4, CPEB1, CPNE2, CPNE7, CPPED1, CPSF2, CPT1A, CRAMP1, CRCP, CRK, CRTC2, CRYM, CSF1, CSF2, CSNK1E, CSPG4, CSTF2, CTC1, CTHRC1, CTNS, CTSB,
CTSC, CTSK, CTSL, CTSS, CUL1, CUL9, CXXC1, CYB561D2, CYB5B, CYB5D1, CYB5R4, CYP1B1, CYSTM1, CYTH3, DAB2, DAZAP2, DBNDD2, DCAF13, DCLK1, DCP1A, DCUN1D4, DDIT3, DDIT4L, DDX18, DDX3X,
DDX41, DDX56, DEDD2, DEGS1, DENND2D, DENND3, DENND4C, DENND5A, DESI2, DGKG, DGKI, DHFR2, DHX32, DHX34, DHX37, DHX40, DKK1, DLG1, DLGAP3, DLST, DMAC2, DNAAF10, DNAJA1, DNAJA3, DNAJB1,
DNAJB4, DNAJC11, DNAJC2, DNAJC21, DNAJC8, DNM1, DNTTIP2, DOCK10, DOCK5, DOLPP1, DOT1L, DPF3, DPH2, DPH3, DPM1, DPP4, DPP7, DPP9, DPYSL2, DPYSL3, DRAM1, DTX3, DUSP10, DUSP12, DUSP13A,
DUSP3, DUSP4, DUSP5, DYNC1I1, EAF1, EARS2, EBF2, ECI2, ECPAS, EDEM1, EEIG2, EFL1, EFNB2, EGFL7, EGFR, EIF1B, EIF2AK1, EIF2B1, EIF2S1, EIF3B, EIF3I, EIF4A1, EIF4B, EIF5, ELAPOR1,
ELK4, ELOA, ELOVL6, ELP2, EMC3, EMC4, EMC7, EML3, EMP1, EMP3, ENG, ENKD1, ENO1, ENO2, ENOSF1, ENPP1, EPG5, EPHB4, EPS8, ERAP2, ERCC1, ERCC8, EREG, ERG, ERLIN1,
ERO1A, ESM1, ESYT2, ETF1, ETS1, ETS2, ETV1, EVA1B, EVI2A, EWSR1, EXT1, F13A1, FAF2, FAH, FAHD1, FAM114A1, FAM167A, FAM171B, FAM180A, FAM217B, FAM219A, FAM3C, FAM43A, FAM91A1, FANCM,
FASTKD2, FBLN1, FBXO28, FBXO30, FBXO32, FBXO33, FBXO7, FBXW10B, FBXW2, FGD6, FGF1, FGF5, FGFR1, FHIP2A, FHOD1, FICD, FIP1L1, FKBP14, FKBP15, FKBP4, FKTN, FLCN, FLG, FLNA, FLYWCH1,
FMN2, FNDC4, FNIP1, FNIP2, FOLR3, FOS, FOSB, FOSL1, FOXL1, FOXRED2, FRG2B, FSCN1, FTH1, FTL, FTSJ3, FUBP1, FUCA2, FUS, FXYD5, FZD1, FZD6, FZD7, G3BP1, GABARAPL1, GADD45A,
GAK, GALC, GALK2, GALM, GAPDH, GAR1, GATAD1, GATB, GBA1, GBE1, GCLC, GCLM, GDAP2, GDE1, GDF15, GET3, GFM1, GFPT2, GGH, GHITM, GIGYF1, GJD3, GK, GLB1, GLIPR1,
GLMN, GLMP, GLRX, GLYR1, GMNN, GNAI3, GNB5, GNE, GNG11, GNG12, GNPDA1, GNPDA2, GNPTAB, GNS, GOLGA7, GOLM1, GOLM2, GOLPH3L, GORASP1, GPALPP1, GPAT4, GPATCH4, GPM6B, GPNMB, GPR107,
GPR176, GPR68, GPR85, GPRASP2, GPRC5B, GPSM2, GPX8, GREM1, GREM2, GRIK5, GRIPAP1, GRN, GRPEL1, GSDME, GSR, GSTM3, GSTM4, GSTO1, GSTP1, GSTT1, GTF2F1, GTF2H1, GTF2IRD2B, GTF3C3, GTF3C4,
GTPBP4, H3-3B, HACD3, HAGHL, HAS2, HAUS6, HBP1, HCLS1, HDAC5, HDAC7, HDAC9, HEATR5A, HEBP2, HECW1, HECW2, HEG1, HERC4, HERC6, HEXB, HFE, HGS, HINT2, HIPK1, HIPK2, HIVEP1,
HIVEP2, HKDC1, HMBS, HMGA1, HMGN5, HMOX1, HNRNPA3, HNRNPH2, HNRNPU, HOMER3, HOXA11, HOXA9, HOXB2, HOXC10, HOXC11, HOXD10, HOXD11, HP1BP3, HPS3, HS1BP3, HS2ST1, HS3ST2, HSD17B11, HSD17B12, HSD17B4,
HSDL1, HSP90AA1, HSP90AB1, HSPA13, HSPA14, HSPA1A, HSPA1B, HSPA4, HSPA4L, HSPA8, HSPA9, HSPD1, HSPE1, HSPH1, HTATIP2, HTR1F, HTR2A, ICAM1, ICAM5, ID2, IDE, IER3, IER3IP1, IER5, IFI30,
IFIT2, IFNAR1, IFNGR2, IFRD1, IFT54, IFT81, IKBIP, IKZF5, IL15RA, IL17RA, IL1B, IL33, IL36RN, IL4R, IL6R, IL6ST, IL7R, INA, INSIG1, INSYN2A, INTS10, IP6K2, IPMK, IPO11, IQGAP1,
IRAK2, IRF3, IRS1, IRS2, ISCU, ISOC1, ITGA10, ITGA2, ITGAE, ITGB2, ITGB3, ITGB5, ITPA, ITPR1, ITPR3, ITPRIP, ITSN1, JADE2, JARID2, JCAD, JKAMP, JOSD1, JUN, KANK1, KANSL3,
KAT6B, KCMF1, KCNA4, KCNAB2, KCND2, KCNH8, KCNJ8, KCNK2, KCNN4, KCTD1, KCTD12, KCTD20, KCTD9, KDELR3, KDM2B, KDM3A, KDM5B, KIAA0930, KIAA1143, KIAA1217, KIAA1549, KIAA1549L, KIAA2012, KIF1A, KIF2A,
KIRREL1, KIT, KLF10, KLF4, KLF6, KLHL2, KLHL26, KMT2D, KPNA3, KRR1, KRT18, KRT2, KRT8, KRTAP1-5, KRTAP11-1, KRTAP4-12, KRTAP9-1, KRTAP9-4, KRTAP9-8, KTI12, L3HYPDH, LACTB, LACTB2, LAMTOR3, LAPTM4B,
LARP4, LASP1, LCE3A, LCLAT1, LDAF1, LETMD1, LGALS8, LHFPL2, LIMCH1, LIMK1, LIN52, LIN7C, LIX1L, LLGL1, LMTK2, LONP1, LPCAT1, LPXN, LRIG1, LRP10, LRP12, LRRC17, LRRC37B, LRRC38, LRRC58,
LRRC8A, LRRC8C, LRRC8D, LRRFIP2, LRRN4CL, LSG1, LSM1, LTBP4, LTBR, LUM, LY96, LYPLA1, LYRM2, LYSET, LZTFL1, M6PR, MACIR, MACO1, MAFF, MAFG, MAGI1, MANBA, MANBAL, MANEA, MAP1LC3B,
MAP2K3, MAP3K4, MAP3K8, MAP4K5, MAPK6, MAPKAPK3, MARF1, MAT2A, MAT2B, MAVS, MAX, MBD4, MBNL3, MBTD1, MCCC1, MCFD2, MCL1, MCUR1, MDM2, MEAK7, MED28, MED29, MED31, MEGF9, METAP1D,
METRNL, METTL21A, METTL3, MEX3B, MFAP3, MFAP4, MFSD1, MGAT4B, MGAT5, MGLL, MGME1, MGST1, MGST3, MICB, MID1IP1, MIDN, MIGA1, MINDY2, MINDY3, MIURF, MKRN1, MKX, MLKL, MLLT11, MMP1,
MMP12, MMP14, MMP17, MMP2, MMP24, MMP3, MN1, MOB1A, MOCOS, MOK, MORN4, MPDU1, MPHOSPH10, MPLKIP, MPZ, MPZL1, MRGPRF, MRNIP, MROH1, MRPL15, MRPL35, MRPL37, MRPL38, MRPL42, MRPL45,
MRPL46, MRPL52, MRPS21, MRPS5, MRPS6, MSANTD3, MSX1, MT2A, MTAP, MTDH, MTFP1, MTIF2, MTO1, MTPAP, MTSS1, MTX1, MUC1, MUC12, MXD1, MYADM, MYCBP2, MYG1, MYLK, MYO19, MYO1D,
MYO1E, MYO6, MYO9B, MYOF, NAA25, NAA50, NAGPA, NAP1L1, NAP1L2, NAPB, NAT8, NAV1, NAV2, NBAS, NBR1, NCEH1, NCLN, NCOA2, NCOA3, NDNF, NDRG1, NDRG3, NDUFA10, NDUFA5, NDUFAB1,
NDUFAF6, NDUFAF8, NECAP1, NECAP2, NEMP1, NEO1, NETO2, NFATC2IP, NFKBIA, NFX1, NGDN, NGFR, NHSL3, NIBAN1, NIPSNAP1, NIT2, NLK, NMT1, NOG, NOL7, NPC1, NPLOC4, NPTX2, NQO1, NQO2,
NR1D1, NR1D2, NR1H2, NR3C1, NR3C2, NR4A1, NR4A3, NRCAM, NRIP3, NRP1, NRP2, NRXN2, NSF, NSFL1C, NSMAF, NSUN4, NT5E, NTAN1, NTM, NTN1, NUDC, NUDT19, NUDT21, NUDT4, NUDT5,
NUFIP2, NUMB, NUP153, NUP42, NUP54, NUP62, NXT2, OAF, OARD1, OAT, OCIAD2, OGA, OLFM1, OLFML3, ORAI1, ORAI2, ORC3, OSBPL10, OSBPL1A, OSBPL3, OSER1, OSGIN1, OSGIN2, OSMR, OSR1,
OTOGL, OTUD1, OXA1L, OXCT2, OXTR, P2RX4, PAFAH1B1, PALB2, PALM2AKAP2, PANK2, PANX2, PAPOLA, PAQR5, PARP4, PCDH10, PCDH18, PCDHA4, PCDHB16, PCDHGA10, PCDHGA12, PCDHGB7, PCOLCE2, PCSK6, PCYT1A, PDCD6,
PDCL, PDE2A, PDPN, PDPR, PDZD11, PDZD8, PEG10, PELI3, PELO, PES1, PFAS, PFDN4, PFKFB2, PFKM, PFKP, PFN2, PGAP1, PGRMC1, PHAX, PHEX, PHF1, PHKB, PHLDA1, PHLDA2, PHTF2,
PI16, PI4K2A, PIK3C3, PIM3, PIR, PITPNC1, PITPNM2, PKDCC, PLA2G4A, PLAA, PLAU, PLAUR, PLBD2, PLD5, PLEKHA6, PLEKHB2, PLEKHM3, PLEKHO1, PLIN2, PLPP3, PLS3, PLSCR4, PLXDC1, PLXNB3, PNKD,
PNMA1, PNPO, PNRC1, POC5, PODXL, POLR1A, POLR1B, POLR2K, POLR2M, POLR3C, POLR3F, POMP, POPDC3, PPID, PPIP5K2, PPL, PPM1J, PPP1R15A, PPP1R18, PPP1R26, PPP1R3B, PPP1R3D, PPP2CA, PPP2R1B, PPP3CA,
PPP4R3B, PPT1, PPTC7, PPWD1, PPY, PRDM4, PRDX1, PRDX2, PRKAA1, PRKAR1B, PRKCA, PRKD2, PRMT5, PROCR, PROS1, PRPF38A, PRPSAP2, PRR3, PRRC2C, PRRX2, PRTFDC1, PRXL2C, PSENEN, PSG7, PSMA1,
PSMA2, PSMA3, PSMA4, PSMA5, PSMA6, PSMA7, PSMB2, PSMB3, PSMB4, PSMB5, PSMB6, PSMB7, PSMC1, PSMC2, PSMC4, PSMC5, PSMC6, PSMD1, PSMD11, PSMD12, PSMD13, PSMD14, PSMD2, PSMD3, PSMD4,
PSMD5, PSMD6, PSMD7, PSMG1, PSTPIP2, PTBP1, PTBP3, PTGER3, PTGES, PTGES3, PTGIR, PTGR1, PTGS2, PTMA, PTPN12, PTPRB, PTPRG, PTPRJ, PTPRS, PTRH2, PWP1, PYDC1, QDPR, QPCT, QPRT,
QTRT2, RAB10, RAB3B, RAB5IF, RAB7A, RABGEF1, RABGGTB, RABL3, RAD23A, RADX, RALA, RAMP1, RAP1B, RARG, RASA3, RASAL2, RASGEF1B, RASSF8, RAVER1, RBBP8, RBBP9, RBFOX2, RBM11, RBM15, RBM19,
RBM28, RBM8A, RBMS1, RBPJ, RCAN1, RCBTB1, RCC1, RCC1L, RCN3, RDH11, RECK, RELCH, RENBP, RETREG1, RETREG2, RETREG3, REX1BD, RFFL, RFTN1, RFX8, RGMB, RGS17, RGS2, RGS20, RGS3,
RGS4, RHBDD3, RHEB, RHOQ, RIPK2, RIPK3, RLIM, RNASE1, RNASE7, RNASEK, RNASEL, RND3, RNF13, RNF149, RNF168, RNF185, RNF4, RNF40, ROBO3, RORA, RPE, RPL23, RPL7L1, RPL9, RPP25,
RPTOR, RRAD, RRAGC, RRM1, RRP12, RRP7A, RSL1D1, RTF1, RTL6, RTN3, RUNX1, S1PR1, S1PR2, SAA2, SACK1C, SACM1L, SAMD4B, SAMD8, SANBR, SAP130, SART3, SATB1, SATB2, SAV1, SBNO1,
SCAMP3, SCAMP4, SCARA3, SCD5, SCG5, SCPEP1, SCRG1, SCRN1, SCYL2, SDC4, SDCBP, SDE2, SEC11A, SEC22B, SEC23B, SEC24B, SEC61A1, SEC61B, SECTM1, SELENOS, SEMA3A, SEMA3D, SEPHS2, SERINC3, SERPINB2,
SERPINE1, SERPINE2, SERTAD2, SETDB2, SF3B4, SFMBT1, SFRP1, SFTPA2, SFXN1, SFXN5, SGCE, SGIP1, SGK1, SGSH, SGSM2, SH2D5, SH3BP5, SH3D19, SH3PXD2B, SHC3, SHKBP1, SHLD2, SIN3B, SLC10A7, SLC14A1,
SLC17A5, SLC1A1, SLC1A2, SLC1A3, SLC20A1, SLC20A2, SLC25A15, SLC25A21, SLC25A24, SLC25A30, SLC25A32, SLC25A37, SLC25A38, SLC2A3, SLC30A1, SLC30A6, SLC30A7, SLC31A1, SLC31A2, SLC35A5, SLC35B2, SLC35B4, SLC35F5, SLC35G2, SLC35H1,
SLC36A4, SLC37A3, SLC38A1, SLC38A2, SLC38A7, SLC39A1, SLC39A10, SLC39A14, SLC39A6, SLC43A2, SLC43A3, SLC5A3, SLC6A6, SLC71A1, SLC7A11, SLC7A8, SLC8A1, SLC9A9, SLMAP, SLTM, SLU7, SMAD7, SMAGP, SMARCA2, SMARCB1,
SMARCD1, SMCR8, SMG8, SMIM14, SMIM15, SMIM44, SMIM7, SMOC2, SMPDL3A, SMYD4, SNAPC1, SNAPC5, SNRPA1, SNRPD2, SNX1, SNX12, SNX2, SNX21, SNX29, SNX33, SNX8, SNX9, SOAT1, SOCS2, SOCS4,
SOCS5, SOD1, SOD2, SORD, SOX15, SOX8, SP8, SPAG9, SPART, SPATC1L, SPATS2, SPESP1, SPG7, SPHK1, SPHK2, SPNS1, SPRYD7, SPSB1, SPTLC1, SPTLC3, SPX, SQLE, SRD5A3, SRPK1, SRSF9,
SRXN1, SS18, SSH1, SSTR1, ST13, ST3GAL1, STAM2, STAMBPL1, STARD3NL, STARD7, STAT6, STC1, STC2, STEAP1, STEAP2, STING1, STOM, STOX1, STOX2, STRIP2, STRN4, STX11, STX12, STX3, STX4,
STXBP3, SUMF2, SUPT6H, SWT1, SYCP2, SYF2, SYNJ2, SYNM, SYPL2, SYS1, TAF2, TAF3, TAF9, TALDO1, TANC2, TAOK3, TATDN1, TBC1D15, TBC1D20, TBC1D3L, TBC1D4, TBKBP1, TBPL1, TCEA3, TCF7,
TDP1, TEX10, TFAP2C, TFDP1, TFG, TFPI, TFPI2, TFPT, TFRC, TGFA, TGFBR1, TGM2, THBD, THBS2, THG1L, THRB, TIGD6, TIMM50, TIMM8A, TIPARP, TIRAP, TKT, TLCD3A, TLK1, TM2D1,
TM2D2, TM4SF1, TMCO1, TMCO4, TMEM119, TMEM154, TMEM158, TMEM161A, TMEM165, TMEM167B, TMEM179, TMEM192, TMEM200A, TMEM204, TMEM233, TMEM255A, TMEM259, TMEM33, TMEM35B, TMEM41A, TMEM79, TMEM87A, TMEM98, TMOD3, TMSB4X,
TMUB2, TNFAIP3, TNFRSF10B, TNFRSF10D, TNFSF9, TNIP3, TNKS, TNKS2, TNPO3, TNRC6C, TNS3, TNXB, TOMM40, TOMM40L, TOMM5, TOMM6, TOR4A, TP53TG3F, TPBG, TPGS1, TPM3, TPM4, TPMT, TRAPPC14, TRAPPC3,
TRDMT1, TRERF1, TREX1, TRIM2, TRIM4, TRIM54, TRIM6-TRIM34, TRIM7, TRIP6, TRMT61B, TRMU, TRUB2, TSC1, TSHZ2, TSLIG1, TSPAN6, TSR1, TTC21A, TTC4, TTC5, TTC7A, TTC8, TUBA4A, TUBB2B, TUBGCP3,
TUSC3, TUT7, TVP23B, TWF1, TWNK, TXN2, TXNDC9, TXNL1, TXNRD1, TYRO3, TYW1, TYW1B, TYW3, U2AF2, UAP1L1, UBA2, UBA3, UBB, UBE2A, UBE2D3, UBE2I, UBE2J1, UBE2K, UBE2M, UBE2V2,
UBFD1, UBL3, UBL4A, UBN1, UBQLN1, UBR3, UBR4, UCHL1, UFD1, UGCG, UGDH, UHRF2, ULBP2, UNC119B, UNKL, UPP1, UQCC1, USP14, USP32, USP33, USP36, USP5, USP54, UTP18, UTP20,
UTP23, UTP25, UVSSA, VASN, VAT1, VCF1, VCP, VCPIP1, VDAC3, VEGFC, VIM, VLDLR, VMA12, VMP1, VPS11, VPS26A, VPS26C, VPS37A, VPS4B, VWA8, WASF3, WASHC2A, WASHC5, WDR11, WDR19,
WDR26, WDR35, WDR45B, WDR48, WDR74, WDR81, WFS1, WIPI2, WLS, WNK1, WNT2, WNT5B, WTAP, XG, XPO5, XRCC6, YIPF5, YOD1, YWHAG, YWHAQ, YY1, ZBTB1, ZBTB17, ZBTB2, ZBTB21,
ZBTB38, ZBTB39, ZBTB40, ZBTB7C, ZC3H12C, ZCCHC8, ZDHHC21, ZDHHC7, ZFAND2A, ZFAND5, ZFP36, ZFP36L2, ZFP91, ZKSCAN1, ZKSCAN5, ZMIZ2, ZNF154, ZNF175, ZNF207, ZNF217, ZNF219, ZNF222, ZNF227, ZNF267, ZNF281,
ZNF300, ZNF317, ZNF347, ZNF350, ZNF367, ZNF394, ZNF483, ZNF518B, ZNF528, ZNF536, ZNF622, ZNF629, ZNF677, ZNF770, ZNF791, ZNF823, ZNF827, ZNF852, ZNF875, ZSCAN25

Down-regulated or lower (1097):
A2M A4GALT AACS AAMDC ABCA3 ABCD1 ABHD12 ABLIM2 ABLIM3 ACAA1 ACACA ACBD6 ACOT11 ACOT7 ACOX3 ACP2 ACSL1 ACSL3 ACTN2 ADAM19 ADAMTS4 ADAMTS8 ADAMTSL2 ADAMTSL4 ADCY8
ADGRA2 ADGRG1 ADGRG5 ADGRL2 ADGRL3 ADIPOR1 ADORA1 ADRA2A AFAP1 AFAP1L1 AGAP2 AGAP3 AGPAT5 AGRN AHDC1 AHNAK2 AIRE AJUBA AK1 AKAP13 AKAP6 AKT1 AKTIP ALAD ALDH1L2
ALDH9A1 ALPK3 AMOTL2 AMZ2 ANAPC5 ANK1 ANK2 ANKRD2 ANKRD44 ANKS1A ANTXR2 ANXA6 AOPEP AP1B1 APIP APOE APOL1 APPL1 AQP3 ARCN1 ARFGAP2 ARHGAP9 ARHGEF12 ARHGEF17 ARHGEF2
ARHGEF6 ARHGEF9 ARL6IP5 ARNT2 ARTN ASB2 ASMTL ASNS ASS1 ATG9A ATP11A ATP13A2 ATP1A2 ATP1A4 ATP2B3 ATP5MF ATP6V0D1 ATRN B3GALT2 B4GALT1 BACE1 BACE2 BAIAP2 BATF2 BCAM
BCAS1 BCAS3 BCL7A BCR BEST3 BGN BICD2 BIN1 BLCAP BLTP3A BOC BOK BRAT1 BRF1 BTG2 C19orf47 C1orf105 C1orf122 C1orf198 C1QL4 C1QTNF3 C2CD3 C5orf46 CACNA1S CACNA2D1
CACNB1 CACNB3 CALCOCO1 CALHM2 CALHM5 CALR CANX CAPN1 CAPN6 CAPZB CARNMT1 CARNS1 CARS1 CASKIN2 CASP9 CASS4 CASZ1 CAV3 CAVIN1 CAVIN3 CCDC149 CCDC69 CCDC90B CCN2 CCNG1
CCNY CD151 CD248 CD36 CD59 CD81 CD82 CD99L2 CDC42EP1 CDC73 CDH11 CDH13 CDH15 CDK16 CDK18 CDK2AP2 CDK5R1 CDKN2B CDV3 CEBPG CELA2B CELA3A CELF1 CELSR1 CELSR3
CEP78 CERS6 CETN2 CFAP410 CFB CFH CFL2 CHCHD10 CHD3 CHMP4B CHRD CHRM2 CHRNA1 CHRNB1 CHST15 CHST3 CITED1 CKB CLEC3B CLPTM1L CLSTN2 CMAS CNN3 CNOT6L COL15A1
COL18A1 COL1A2 COL22A1 COL3A1 COL4A1 COL5A1 COL5A2 COL5A3 COL6A6 COMT COPB1 COPG2 CORIN CORO7-PAM16 COX7A1 CPNE5 CPXM2 CPZ CRACR2A CRACR2B CREG1 CRELD2 CRIP2 CRISPLD2 CROT
CRYAB CRYBB1 CSDC2 CSRP2 CTIF CTNNA1 CTNNAL1 CTNNB1 CTSF CUL7 CXorf38 CXXC5 CYB561A3 CYB5R1 CYB5R3 CYLD CYRIB CYTH1 DAAM2 DAB2IP DAG1 DARS1 DBI DBNDD1 DCAF5
DCAF6 DCN DDB1 DDHD2 DDN DDR1 DDX24 DENND2B DENND5B DEPP1 DERA DES DGCR2 DGKZ DHCR7 DHRS7 DHX58 DIP2C DKK3 DLL1 DMBT1 DMPK DNAJB11 DNAJB5 DNAJC6
DNASE1L1 DOCK1 DOK4 DPEP3 DR1 DTNA DTX1 DYNC2I2 DYSF ECHDC3 ECHS1 EDIL3 EEF2K EFEMP2 EFHD2 EGFL7 EGLN3 EHBP1L1 EID1 EIF1AX EIF4A3 EIF4EBP1 EIF4EBP2 EIF4G2 EMILIN1
EMILIN2 EML1 EMP2 ENAH ENC1 ENDOD1 ENO3 ENTREP3 EPAS1 EPB41 EPB41L1 EPHB3 EPN1 EPOR ERBB3 ERLN ESYT1 EVC EXOC3L4 EXT2 F8A2 F8A3 FAM124B FAM13C FAM168A
FAM171A2 FAM174A FAM180B FAM20A FAM20B FAM219B FAM3A FARP1 FASLG FBLIM1 FBLN5 FBN1 FBXL17 FBXL22 FBXL7 FBXO10 FBXO41 FBXW4 FCHSD2 FDFT1 FGF11 FGFR4 FGL2 FIS1 FITM1
FKBP1A FLII FLNB FLOT1 FLT1 FLVCR2 FMOD FNDC1 FNDC5 FOLR2 FOSL2 FOXN3 FOXO3 FOXO4 FRAS1 FRK FRMPD1 FUNDC2 FURIN FXYD6-FXYD2 FYCO1 FYTTD1 GAB2 GABARAPL2 GABBR1
GADD45G GALK1 GALNT1 GALNT10 GANAB GART GAS2L1 GASK1B GATA2 GATAD2A GDF6 GGCX GGT5 GJA5 GJD3 GLG1 GLO1 GLT8D1 GLYAT GMPR GNA11 GNAI2 GNAS GNAZ GNG10
GNG5 GPD1L GPR137 GPR153 GPR155 GPR162 GPSM1 GRAMD2B GRK2 GRSF1 GSN GSTT2B GTF3A GTPBP1 GXYLT2 GYS1 HACD2 HAGH HAPLN1 HDAC4 HDDC2 HERPUD1 HES6 HEYL HHAT
HID1 HINT3 HIPK3 HIRA HIVEP3 HLA-F HMCN1 HNRNPC HOMER2 HOXB8 HOXB9 HPS5 HRNR HS6ST1 HSD17B10 HSPA5 HSPG2 HYOU1 ICOSLG IDH2 IDI1 IDS IFI27 IFI35 IGDCC4
IGF2R IGFBP3 IGFBP4 IGFBP7 IGSF22 IL18BP IL21R IL34 ILKAP INPPL1 IP6K3 IPO13 IPO5 IQSEC1 ITGA11 ITGA3 ITGA6 ITGA7 ITGBL1 ITM2B ITPRID2 IZUMO4 JAG1 JAM3 JPH2
JPT1 KAT2B KCNE4 KCNH2 KCNIP3 KCNJ11 KCNQ4 KEL KIAA0513 KIF13A KIF13B KIF1C KLF2 KLHL31 KLHL5 KREMEN1 KREMEN2 KRT40 KRT80 KSR1 LAMA2 LAMA5 LAP3 LDB3 LDHD
LDLRAD3 LGALS3BP LGI4 LGMN LIMA1 LIMK2 LIMS2 LLGL1 LMNB2 LNX1 LOXL2 LOXL3 LOXL4 LPCAT2 LPCAT3 LPCAT4 LRCH4 LRFN4 LRP11 LRPAP1 LRRC15 LSP1 LTBP3 LUZP2 LYN
LYPD1 LYPD5 LZTS1 MAB21L1 MAGED1 MAGED2 MAGEF1 MAGT1 MAMDC2 MAN2B2 MANF MAP1LC3C MAP2K1 MAP3K20 MAP4 MAP6 MAP7D1 MAPK8IP3 MAPRE2 MARCKS MAST2 MAST3 MBTPS1 MCAM MCRIP1
MCU MCUB MDFI MEF2D MEGF6 METAP1 MFAP5 MFGE8 MFSD12 MFSD2A MGST2 MIB1 MICAL1 MICAL3 MIDEAS MIEF2 MINDY4 MITF MLEC MNDA MOGAT1 MORC4 MPRIP MRAS MRC2
MRLN MRPL17 MSTN MT1M MTA3 MTCH2 MTCL1 MTHFD1L MTMR12 MTX2 MUSK MXD3 MXRA5 MXRA7 MXRA8 MYBPH MYH2 MYH3 MYL1 MYL11 MYL6B MYL9 MYMK MYMX MYO18A
MYO1B MYO5B MYOD1 MYOM1 MYOM3 MYORG MYPN N4BP3 NACC2 NAPSA NATD1 NBPF6 NCAM1 NCAPD3 NCBP1 NCK2 NCKAP1 NCKAP5L NCOA1 NDUFS2 NEDD4 NEIL2 NEK7 NES NFE2L1
NGEF NHERF2 NID2 NIPSNAP2 NIPSNAP3A NISCH NKAIN1 NKX3-2 NLN NLRX1 NMD3 NMNAT2 NOL4L NOTCH1 NOTCH2NLB NOTCH3 NPRL2 NPTN NT5DC3 NTN4 NUDT16L1 NUDT22 NUMA1 NUP93 NUTF2
OAS1 OAS2 OBSCN OBSL1 OGFR OGG1 OLA1 OLFML2A OLFML2B OPHN1 OPTN OR10AC1 OSBPL6 OSTC OSTM1 OTOF P2RX1 P2RX6 P2RY6 P3H4 P4HA1 P4HA2 P4HB PACS1 PACS2
PACSIN1 PACSIN2 PALLD PALMD PALS2 PAPPA2 PARP1 PARP10 PARP9 PARVA PBXIP1 PCBP4 PCDHGA11 PCDHGB2 PCDHGB4 PCK2 PCNX1 PDGFRB PDHB PDIA3 PDIA4 PDIA6 PDK2 PDLIM1 PDXK
PDZD2 PEA15 PEAK1 PEBP1 PEX7 PFKL PGK1 PGM5 PGPEP1 PHGDH PHKG1 PHLDB1 PID1 PIEZO1 PIGY PINK1 PITPNM3 PJA1 PKD1 PKIA PKN1 PKNOX2 PLAAT2 PLAAT3 PLAAT4
PLCE1 PLEC PLEKHA4 PLEKHG5 PLOD1 PLPPR2 PLSCR3 PLXNA1 PLXNA2 PLXNA3 PLXNB2 PLXND1 PNPLA2 PNPLA7 POLGARF POPDC1 POSTN PPDPF PPFIA4 PPFIBP2 PPIC PPM1F PPME1 PPP1R12B PPP1R14B
PPP1R3F PPP1R7 PRDX5 PRG2 PRICKLE2 PRKAR1A PRKAR2A PRKCA PRKX PRMT2 PRMT7 PROB1 PROC PRPS1L1 PRR35 PRRC2B PRSS23 PRUNE2 PSAT1 PSG5 PSMB9 PSME1 PTGDR2 PTGDS PTGS1
PTK7 PTPN21 PTPRF PTPRU PVR PXDN PYURF QKI QTMAN R3HDM1 RAB1B RAB43 RAB5B RALGDS RANBP9 RAP1GAP2 RAP1GDS1 RAPGEF5 RAPSN RARA RARRES2 RASA4 RASA4B RASGRP3 RASSF3
RASSF4 RBFA RBM24 RCAN2 RCN1 RCSD1 RDH5 REEP1 REEP2 RELN RHOA RHOB RIPOR2 RNF121 RNF150 RNF187 RORC RPH3AL RPN2 RPS6KB1 RRAS RTKN2 RTL8B RTL8C RTN2
RTN4 RYR1 SACK1H SAMD12 SBDS SBF1 SC5D SCAP SCCPDH SCGB1C2 SCN1B SCN4A SCN5A SCN9A SCOC SCRIB SCUBE2 SCX SDC2 SDC3 SDF2L1 SEC14L2 SEC31A SELENOW SEMA6B
SEPTIN11 SEPTIN4 SEPTIN8 SERF1A SERGEF SERINC2 SERTAD3 SESN1 SESN3 SETD3 SETD7 SFRP5 SGCB SGCD SGPL1 SH2B3 SH3BGRL SH3BP2 SH3GLB2 SH3KBP1 SH3PXD2A SHD SHF SHFL SHOC2
SHROOM2 SHROOM3 SHTN1 SIDT2 SIRT2 SLC12A4 SLC12A6 SLC12A7 SLC15A3 SLC15A4 SLC16A2 SLC1A4 SLC25A25 SLC29A1 SLC2A14 SLC2A4RG SLC2A6 SLC35E1 SLC36A1 SLC38A10 SLC38A5 SLC39A3 SLC41A1 SLC4A2 SLC4A4
SLC66A2 SLC6A8 SLC7A4 SLC7A5 SLPI SMAD3 SMAD4 SMARCD3 SMG6 SMIM13 SMPD1 SMTN SMYD1 SNPH SNRPN SNTB1 SOAT1 SOCS4 SORBS2 SORT1 SOWAHC SPATS2L SPECC1 SPEG SPEM2
SPG21 SPTAN1 SPTBN1 SPTBN5 SREBF1 SRP14 SRPRA SRPX SSPN ST3GAL2 ST8SIA2 ST8SIA5 STAC3 STAM STAT2 STIM1 STK10 STK24 STK25 STK39 STS STYX SUMO2 SUN2 SVIL
SYNC SYNGR2 SYNPO SYNPO2 SYNPO2L SYT15B SYTL2 SYVN1 TACC1 TACC2 TAGLN3 TANC1 TARS3 TBC1D1 TBC1D16 TBC1D24 TBC1D3D TCEA2 TCP11L1 TDRD7 TEAD4 TECPR1 TEF TERF2IP TERT
TES TEX2 TGFB1 TGFB2 TGFBI THBS3 THEMIS2 THNSL2 THY1 TMDD1 TMED9 TMEM109 TMEM120B TMEM134 TMEM178B TMEM25 TMEM263 TMEM65 TMIE TMOD1 TMPRSS4 TMTC3 TMTC4 TNFSF12 TNFSF4
TNIK TNK2 TNNC2 TNNI1 TNNI2 TNNI3 TNNT1 TNNT3 TNS2 TOLLIP TOM1L2 TP53I3 TP53INP2 TPD52L1 TPM1 TPM2 TRAK2 TRAM2 TRANK1 TRIM14 TRIM21 TRIM36 TRIM5 TRIM55 TRIM63
TRPC5OS TSC22D2 TSC22D3 TSEN34 TSEN54 TSG101 TSPAN14 TSPAN17 TSPAN3 TSPAN33 TSPO TSPYL4 TTC13 TTC9 TTYH2 TTYH3 TUBA1A TUBA1B TUBA1C TUBB2A TUBB4B TUBB6 TUFT1 TULP4 UAP1
UBA7 UBE2G2 UBE2L6 UBE3D UBR7 UCHL3 UGP2 ULK2 ULK3 UNC45B UNC5B UNC93B1 USH2A USP18 USP2 USP22 UTS2R UXS1 UXT VASH1 VDR VPS26B VSTM4 VWA2 WDR41
WDTC1 WIPI1 WIZ WWTR1 XBP1 XIRP1 YLPM1 YPEL4 ZBTB18 ZBTB47 ZEB2 ZFR ZNF106 ZNF275 ZNF296 ZNF365 ZNF592 ZNF668 ZNF706 ZNFX1 ZNRF1 ZYG11B

Gene set: GSE128844 0 V 3 CHLOROQUINE HUMAN
Study: GSE128844
